# EIF1AY

Organism: Homo sapiens
Source: CM4AI KOLF21J CRISPRi Gene Perturbation Atlas, Harmonizome

Up-regulated genes (238):
SP5, OR51Q1, CD79A, CHRNB3, EYA3, DYNLT4, ARFIP2, TMPPE, VIP, GSC, CLXN, ZNF284, OR8H1, LGALS7B, EPHA1, PPEF2, DMRTB1, PRKAG1, NKX6-1, KCNS2, ERICH4, TFEC, MEIG1, GALNT5, LRRC15,
MS4A4A, HES3, EXOC1L, GABRA6, FAM180B, NPC1L1, BTC, MPG, BTNL2, HBA2, ZNF263, CCN6, CD8B2, MUC20, CZIB, SBNO1, SLC10A5, CLEC4C, C13orf46, IL10RA, DOK2, LPA, SDR16C5, APOBEC3H, AIG1,
SPINK4, AMPD1, DBH, AOC1, RTL8A, DNMT3L, CIMIP5, CEMP1, YWHAB, UTS2, DRC5, ADAP1, IRX5, MYMX, PRSS56, ELOVL3, RAP1GDS1, MTTP, LCN15, MAGEA10, CDADC1, METTL3, YIPF7, ABCA8, OR4D9,
AKT1, CPNE7, ATP2B3, CYP2C19, KRTAP5-2, STOML3, TBX1, GYPA, LBX2, MYOM3, NPR3, DPAGT1, ARPC5L, THSD1, SOSTDC1, CNBP, KCNU1, NFE2, ASPN, RASAL3, PIWIL1, SEC23B, ATP6V0D2, SIRPB2, NDST4,
CFAP276, WFDC13, HRH4, CBX2, UPRT, NTN3, APOH, SNTN, TRPC7, AIRE, MIGA1, PLEKHM2, APOL3, PABPC1L, SGCA, NTSR2, FEV, TTLL8, LY6G6C, BIRC3, AKAP17A, SLC25A41, IL34, TRPA1, BSND,
DPPA4, MBOAT4, TRIM60, HAO2, OR52E5, PRDM1, PCDHB1, GPR21, CDCP2, IL40, PROX2, SPDYE2B, C6orf47, SMIM23, TBC1D13, PCDHB4, ARGFX, PCDHGB1, SERPINB8, CTAGE9, ERCC1, WFDC9, MINAR2, SLC38A3, SPDYC,
PAGE4, PARP3, ORM2, MYO1A, ZNF560, UCP1, CFB, EFCAB12, PRM1, UQCRH, TRPV5, SHCBP1L, EXTL1, ATP6V1A, MS4A7, PRSS53, GMFG, SYNJ2, MMRN1, SIGLEC16, HTR3C, NUBP2, KL, CSF3R, NR5A1,
IZUMO4, OR2A25, TBC1D3L, CARD16, NUDT16L1, LAMP3, GPR52, TDO2, UBE2Q2, ZNF98, SLC6A7, PGRMC1, TMEM38B, TTC6, HAPSTR2, CCN1, APOA2, GML, MYOCOS, SDR9C7, HIF1A, GMNN, TRIM32, KAZALD1, SMPD1,
NANOS3, ZAP70, TRPC5OS, HAS1, TLDC2, PPP2CB, PHGR1, MAGEB17, KIAA1549L, SBK3, TMEM235, ODAPH, ART4, SPRR1B, CTRB1, CRYBA1, ADGRD1, GYS2, SPACA3, RAMP1, CCT4, ADH1B, IGFL3, COL6A5, OR52E4,
C7orf33, ANKRD22, ABCD2, MSX2, RPS16, CH25H, APOC2, REP15, FBXL8, OR2L2, COL9A1, NTRK2, SHISA7
